Alveolar Organoids Il-1B Tnfa GSE125662 2
Mus musculus, Enrichr library RNAseq Automatic GEO Signatures Mouse

Study: GSE125662
Set type: genes differentially expressed between conditions of a GEO RNA-seq study

Up-regulated or higher (250):
4930558K02Rik, 4933416E14Rik, A530064D06RIK, Aass, Acaa1b, Acot1, Acoxl, Actb-ps1, Adam19, Ahnak2, Apln, Apoc1, Apol7b, Arg1, Arhgef19, Arhgef38, Armcx2, Arr3, Atp1b4, Atp2b3, Atp6v0a4, Atp6v1c2, Bcl2a1b, Bcl2a1d, Bcl2l15,
Bcorl1, Bex2, Bmx, Brdt, C6, CAAA01147332.1, Cav1, Ccdc160, Ccdc175, Ccn2, Cd177, Cd38, Cdx4, Cfap47, Cfp, Chac1, Chrdl1, Col7a1, Cpeb3, Cphx1, Creb3l4, Crygn, Csf2rb, Cxcl17, Cyp2f2,
Cyp3a13, Dgat2l6, Dgkk, Dhrs3, Dmkn, Gpt, Dynlt1-ps1, Eda, Egfl6, Egr1, Lbp, Elapor1, Ephb4, Erdr1x, Erhrt-ps, Esr1, Fam222a, Fbp2, Fbxo16, Fgf2, Fgfr2, Fndc3c1, Frem2, Fut2b, Gabrp,
Gdpd2, Gjb1, Gm10220, Gm10288, Gm10439, Gm14117, Gm14359, Gm14460, Gm14561, Gm14679, Gm14688, Gm14805, Gm14855, Gm15093, Gm15107, Gm15131, Gm15204, Gm15215, Gm16112, Gm16405, Gm16430, Gm1947, Gm26992, Gm28155, Gm29216,
Gm4234, GM43796, Gm5270, Gm5288, Gm5398, Gm5850, Gm6113, Gm6783, Gm6882, Gm7334, Gm8036, Gm8200, Gm8606, Gm9060, Gm9550, Gm9670, GM9747, Gstm1, Gstm2, Gstt1, H2bc4, Hdc, Hmgn2, Iah1, Ift70b,
Inhbb, Ints6l, Itga1, Jaml, Kcnf1, Kcnj13, Kdm6a, Klhdc4, Klhl13, Klk10, Klk13, Kng1, Larp7-ps, Lpar3, Lrfn3, Lrg1, Ltf, Ly6d, Ly6k, Lyz1, Mageb4, Map3k7cl, Mcf2, Mov10l1, Mrgprc4-ps,
Muc20, Muc4, Mup4, Mycn, Nectin1, Npr1, Nrbp2, Nrp1, Nsa2-ps2, Oplah, Parm1, Pasd1, Pcdh11x, Pcdh19, Pde7b, Pin4-ps, Pla2g10, Plbd1, Plxna3, Ppp1r14d, Ppp1r1b, Ppp1r3a, Pramel3e, Pramel4, Pramex1,
Pros1, Ptges3-ps, Qpct, Rab43, Radx, Rai2, Rasd2, Rbpjl, Rec8, Rerg, Retnla, Rhob, Rhox2a, Rhox2c, Rida, Rnf144a, Ros1, Rpl3-ps1, Rpl9-ps6, Rps7, Rtkn, Samd7, Sardh, Scarf1, Scarf2,
Scgb1a1, Selenop, Sema4a, Sema4g, Septin6, Sertad4, Sftpa1, Shh, Six6, Slc15a2, Slc25a35, Slc4a8, Smad6, Smim1, Spock2, Stk26, Tcea3, Tcn2, Tex11, Tg, Tgm2, Tlcd4, Tle2, Tlr5, Tmem213,
Tmem45b, Tmem53, Tmem59l, Tmigd3, Tmt1a2, Tox3, Trf, Trib2, Trpv6, Tspan11, Tspan12, Txnip, Ugt1a6a, Unc119, Vav3, Vmn2r45, Vsig1, Vwa1, Wfdc1, Xlr3a, Zdhhc24, Zfp286, Zfp467, Zfp575, Zscan4f

Down-regulated or lower (250):
A830031A19Rik, Abca5, Abhd14a, Abl2, Adgrg6, AI467606, Amhr2, Amph, Anxa10, Anxa8, Armc12, Atad5, Atf3, AW554918, Axl, B930094E09Rik, Bace2, Best1, Cbx2, Ccne2, Cdc25a, Cdhr2, Cdk3, Cemip2, Cfd,
Chaf1a, Chst7, Cidec, Ckb, Clcnka, Clstn2, Col28a1, Comp, Cphx1, Cyp2b19, Defb45, Dhx33, Dok7, Dpy19l1, Drd5, Dusp1, Eid3, Emilin3, Erdr1x, Ets1, Ets2, Etv4, F2r, Fam131b, Fanci,
Fank1, Faxc, Fgd3, Fhl2, Fkbp5, Fos, Fosb, Foxa2, Galnt10, Gcnt3, Gfra4, Gkn2, Gm10036, Gm10182, Gm10778, Gm12161, Gm12537, Gm12751, Gm12752, Gm12901, Gm12903, Gm12918, Gm12922, Gm13204, Gm13432,
Gm13464, Gm13611, Gm13829, Gm14494, Gm15429, Gm15583, Gm17944, Gm17971, Gm20287, GM21967, Gm2606, Gm38334, Gm42957, Gm44126, Gm45140, Gm45162, Gm4691, Gm5147, Gm5559, Gm6158, Gm6505, Gm6741, Gm6863, Gm7887, Gm7993,
Gm8108, Gm8226, Gm8399, Gm9396, Gm9892, Gng10, Gng3, Gsta5, Gstp2, Gzme, H2bc12, Helb, Hmga1, Hmgn2-ps, Hnf4a, Hoxd1, Hspa12a, Hycc1, Ide, Igfbp3, Igfbp4, Igtp, Il17c, Il1r1, Ism1,
Ism2, Itga2, Kcnh4, Kcnt2, Klf4, Klrg2, Lcat, Ldlrad2, Lman1l, Lnpep, Lrig3, Lrr1, Lrrn1, Lysmd2, Masp2, Mb21d2, Mcm2, Mcph1, Mcpt8, Mex3a, Morn4, Mrc1, Mthfd1l, Mybl2, Myl7,
Myom3, N4bp2l1, Naaa, Ncapg2, Necab3, Nkain1, Nol9, Nop2, Nup107, Or8g2b, Pacrg, Padi2, Pfkp, Pgk1-rs7, Phgdh, Pkia, Plcg2, Plekhf1, Plekhg3, Plpp1, Ppm1n, Ppp1r18, Pramel52-ps, Pramel61, Prkcz2,
Pthlh, Ptpre, Qtgal, R3hdml, Rab31, Rad18, Rbks, Rbm19, Rcc1, Rcc1l, Rdh10, Rhox4d, Rims2, RP23-422L16.28, Rpap3, Rpl10-ps6, Rpl14-ps1, Rpl3, Rps18-ps3, Rps6-ps1, Rps6-ps3, Rps7-ps3, Rragb, Rrp15, Rrp9,
Samd5, Scel, Septin1, Sgms2, Sh2d1b1, Slc1a4, Slc29a1, Slc38a1, Slc38a3, Slc38a6, Slc4a11, Spem2, Spire1, Spring1, Spsb1, Srd5a1, Stpg3, Synpr, Taf5, Tagln3, Tmem17, Tmem40, Top3a, Tpd52l1, Traip,
Trcg1, Trim47, Trim80, Tut1, Ugdh, Unc13c, Upk1b, Upk3bl, Vrk2, Vsig2, Vstm5, Wdr3, Wnt10a, Wnt2b, Xkr9, Zbed6, Zdhhc2, Zdhhc23, Zfp1009, Zfp119b, Zfp365, Zfp712, Zfp968, Zmynd19, Znf41-ps
